Organism: Homo sapiens
Source: Enrichr library LINCS L1000 Chem Pert Consensus Sigs
Set type: genes differentially expressed after treatment with a drug or compound
Resource: https://maayanlab.cloud/sigcom-lincs/#/Download

Up-regulated or higher (248):
ABCC4, ACBD3, ACKR3, ACSL1, ADAMTS5, ADARB1, ADCY1, AHNAK2, AIM2, ALDH5A1, AMIGO2, AMOTL2, ANP32E, ANPEP, APOL1, APPBP2, AREL1, ARHGAP1, ARHGEF12, ASCC3, ATMIN, ATP13A3, ATP1A1, ATP2C1, AUTS2,
BACE1, BASP1, BAZ2B, BCAM, BGN, BICC1, BICRAL, C3, CAMSAP2, CCNG1, CDH6, CDK14, CELSR2, CENPB, CFB, CH25H, CHD7, CLDN1, CLIC3, COL11A1, COL1A1, COL3A1, COL5A1, COL5A2, COL6A1,
COMP, CP, CRISP3, CRISPLD2, CRYAB, CYFIP1, CYP1B1, DCN, DEK, DOCK9, DPYD, DPYSL2, DPYSL3, DRAM1, DST, DVL3, E2F3, ECPAS, EHBP1, ENTPD4, EPB41L2, EPS8L2, FAM171A1, FANCL, FBLN1,
FBXW2, FHOD3, FLNA, FLOT1, FNBP1, FOLR1, FOSB, FSCN1, FUS, G3BP1, GALNT1, GALNT10, GALNT2, GBP1, GFPT2, GLS, GPC1, GREB1, GSDME, GZMB, HACD2, HDGF, HERC1, HIF1A, ID1,
IGF1R, IL1R1, IQGAP1, IRAK1, ITGB5, ITGBL1, IVNS1ABP, JADE2, KANK2, KEAP1, KIF1B, KLK11, KRT14, KRT16, KRT17, KRT23, KRT7, LAMC2, LAMP1, LAPTM4B, LARP1, LCN2, LEPR, LOXL1, LRRC15,
LTBP2, LUM, LY75, LYPD1, MAF, MAGEA3, MAGEA6, MAP3K4, MAPK1IP1L, MAPK6, MARCKS, MDFIC, MMP2, MOB1A, MPRIP, MRC2, MSH6, MUC1, MUC16, MXRA5, MYH10, NAA50, NACC2, NCOR2, NID2,
NOTCH2, NUDT4, NUP62, OBSL1, OLFML3, PARP1, PDGFRA, PDS5A, PFKFB3, PFN2, PKM, PLOD2, PLPP2, POGK, PPA1, PPL, PPP4R1, PRKD3, PRRC2C, PTGIS, PTP4A2, PTPN11, PTPRA, PTX3, RALBP1,
RAP1A, RASSF2, RCN1, RDH11, RRAGD, RRBP1, S100A2, SCARA3, SCNN1A, SCRN1, SEC14L1, SECISBP2L, SEH1L, SELENOP, SEMA3C, SERPINH1, SF3B3, SGPL1, SIDT2, SLAMF1, SLC20A1, SLC39A8, SLC7A1, SLPI, SMAD7,
SMARCA2, SMC1A, SORL1, SPATA20, SPON1, SPP1, SSRP1, STEAP3, SUSD6, TAGLN, TAX1BP3, TBC1D16, TBC1D4, TCN1, TENM4, TENT4A, TEX261, TGM2, TGOLN2, TM9SF2, TNFAIP6, TRIB1, TRIM29, TRIP10, TRIP6,
TSPYL5, TYMS, UBA1, UPK1B, USP22, VAPA, VCAN, VCL, VGLL3, VOPP1, VPS52, WSB2, WT1, YLPM1, ZBED1, ZCCHC14, ZCCHC24, ZDHHC7, ZIC1, ZMYM3, ZNF217, ZNF318, ZNF512B

Down-regulated or lower (239):
NDUFA9, CFAP20, DHRS2, ITM2C, ALDH2, S100P, NDUFAB1, SOSTDC1, FDFT1, MUC2, PTN, COMMD10, TIMP3, LGALS2, DLK1, ALDH3B2, COL9A3, MXI1, DLX2, CD52, IL1B, AKAP12, DCXR, ETV5, HSPA6,
BLNK, GLRX, ARHGDIB, ADORA2B, FABP7, INSIG1, ABCG2, EXT1, MGP, NSDHL, TSPAN7, CD44, UPP1, SDF2L1, OSER1, RNFT1, KBTBD11, PMM2, FAM117A, CSTA, KLK5, LYRM2, MT1G, TMEM50B, FYB1,
EIF5, IFT57, RAMP1, MGST2, IER5, TIGAR, G0S2, FRZB, SERHL2, CD37, IFI27, GLA, PRODH, PLAAT4, GPSM3, PHKA1, TUBA1A, GTF2A2, LPXN, CRK, CALML5, CSRP2, RPP14, NOL3, GEM,
MX1, MT1E, CALML4, GAL, S100A14, MT1HL1, TFPI2, VNN1, NOSIP, HEY1, KCNE4, DHRS9, ZNF394, HPCAL1, MYBPC1, KRT20, FOXF1, MYB, LYL1, ITPR1, AKR7A3, SCG5, JMJD6, AZGP1, ICAM2,
UQCR11, ARNT2, ZNF652, PROM1, REG1A, HSPA14, LYZ, CXADR, HMGCS1, PTGS2, CAPN6, DUSP1, SLC26A3, CA2, SRSF10, RGS4, NEFM, EIF1B, FCGBP, SLC4A4, KLF4, NUP85, CHAC1, MMP1, SYBU,
FMO5, SMPDL3A, RAB31, GLOD4, ATG12, MPHOSPH6, MAFB, SCD5, PLA2G4A, FAR2, ITGA6, TEX10, MYO1B, NUP58, CD164, SPINK4, CLCA1, TOMM22, F3, OPHN1, CABIN1, SPINK2, TRIB3, PEG10, EIF5A,
RGS2, CHIC2, RSL24D1, APOC1, C1QA, HRK, FHL1, FST, SERPINB2, ATP6V1G1, UTP6, COX5B, TYROBP, ETNK1, SEMA6A, PRSS3, ISG15, PON3, RBP1, EAF2, SIVA1, CIAO2B, ATF3, RHOB, HMOX1,
PLEKHA1, AKR1B10, NPIPB3, DYRK4, DDIT4, AQP3, FCMR, HLA-DPA1, ALDH1A1, ORC4, EDN3, PTPRK, MT1H, ADM, FBN2, CXCL14, HLA-DMB, HIP1R, CASP2, MAGOH, CD99, HERPUD1, CYTL1, NRIP3, DDIT3,
PNP, POLR1D, RGS10, MT1F, HHEX, PPP1R15A, IFI6, UQCR10, UGT2B28, PLAC8, ATP6V1D, MTF2, DNAJB9, RETREG1, CGRRF1, IDI1, HLF, RASGRP2, FGL2, STC2, OAS1, DNTT, IFI44L, PYCARD, CD9,
MPC2, IL1R2, HLA-DRA, IGF2BP3, MRPL40, ALOX15B, SNAP29, IFIT1, OAT, TCEAL9, ATP1B2, GUK1, CKS2, BRD2

Set: Amidopyrine
